# CRCGN012_HEPG2_24H:F01

Organism: Homo sapiens
Source: Harmonizome dataset Carcinogenome Chemical Perturbation Carcinogenicity Signatures
Set type: small molecule perturbation
Association: gene-small molecule perturbation associations by differential expression of gene following small molecule perturbation
Measurement: gene expression by L1000 assay

budesonide 21.37 um perturbation at 24 h in HEPG2 (Carcinogenome)

Increased expression (30):
BACE2, LCN2, HSD17B11, MCOLN1, NOSIP, CSK, MYLK, DDIT4, NMU, KIFBP, CTSL, UBQLN2, CIAO3, NUDT9, EZH2, NFKBIA, HOXA10, GPER1, CGRRF1, CCDC86, AKT1, STXBP1, LOC122526780, HOMER2, ADGRG1,
AARS1, PHKA1, RELB, DHTKD1, GNAI1

Decreased expression (31):
- KDM3A (lysine demethylase 3A)
- FBXL12 (F-box and leucine rich repeat protein 12)
- B4GAT1 (beta-1,4-glucuronyltransferase 1)
- ZMIZ1 (zinc finger MIZ-type containing 1)
- IARS2 (isoleucyl-tRNA synthetase 2, mitochondrial)
- CCNB2 (cyclin B2)
- ST6GALNAC2 (ST6 N-acetylgalactosaminide alpha-2,6-sialyltransferase 2)
- ZNF586 (zinc finger protein 586)
- CHMP4B (charged multivesicular body protein 4B)
- UBE3C (ubiquitin protein ligase E3C)
- NT5DC2 (5'-nucleotidase domain containing 2)
- GLOD4 (glyoxalase domain containing 4)
- ALDOC (aldolase, fructose-bisphosphate C)
- IER3 (immediate early response 3)
- TCTN1 (tectonic family member 1)
- SLC35F2 (solute carrier family 35 member F2)
- PDLIM1 (PDZ and LIM domain 1)
- CDC42 (cell division cycle 42)
- CD320 (CD320 molecule)
- HLA-DMA (major histocompatibility complex, class II, DM alpha)
- SOAT2 (sterol O-acyltransferase 2)
- EIF5 (eukaryotic translation initiation factor 5)
- TRIB3 (tribbles pseudokinase 3)
- VDAC1 (voltage dependent anion channel 1)
- ATP6V1D (ATPase H+ transporting V1 subunit D)
- PUDP (pseudouridine 5'-phosphatase)
- TOMM34 (translocase of outer mitochondrial membrane 34)
- PNPO (pyridoxamine 5'-phosphate oxidase)
- VPS33A (VPS33A core subunit of CORVET and HOPS complexes)
- CHEK1 (checkpoint kinase 1)
- CDPF1 (cysteine rich DPF motif domain containing 1)
